Abemaciclib_KATO III
Homo sapiens, Harmonizome dataset Tahoe Therapeutics Tahoe 100M Perturbation Atlas

Abemaciclib perturbation in KATO III cell line (Tahoe Therapeutics)

Set type: drug perturbation
Association: gene-drug perturbation associations by differential expression of gene following drug perturbation
Measurement: gene expression by RNA-seq

Increased expression (100):
HSPA5 HSP90AA1 GMDS HSP90AB1 P4HB GOLGA4 FGFR2 FRMD5 FNDC3B ANXA2 RAB7A MBNL1 VMP1 GFPT1 PMM2 MCU FNIP1 HSPD1 PDIA3 AREG HSPA8 HM13 HSP90B1 HDAC9 RUNX1
MACC1 PPP1R15A KLHL29 SEC31A CMIP EXT1 CANX RPS6 IARS1 CLTC TSC22D2 LMO7 EIF4A2 LCN2 MYOF PGM3 ATP2B1 LRRFIP1 TM4SF1 EIF4G1 PABPC1 PLEC SND1 AKAP13 NCEH1
DNAJC3 INTS6 SSR1 PRAG1 C6orf132 LRPPRC CPEB4 GULP1 BACE2 CDK6 APLP2 TAF15 NUFIP2 SLMAP GDI2 GARS1 ANXA1 COPA SEC24D RAB10 VEGFA ARCN1 PDIA6 ANXA3 CDK13
IL1RAP SEC61A1 SLC2A1 CTTN SETD5 MTDH MED13 HKDC1 HSPH1 RAB1A PDXDC1 TES RSL1D1 ENO1 KLF5 NEDD4L TRAM1 HSPA9 EEF2 EPB41 HNRNPA2B1 DSTN TPM3 SLTM BRD2

Decreased expression (100):
- TMSB10 (thymosin beta 10)
- CTNNB1 (catenin beta 1)
- NPSR1 (neuropeptide S receptor 1)
- CEMIP (cell migration inducing hyaluronidase 1)
- RPL35A (ribosomal protein L35a)
- TAX1BP1 (Tax1 binding protein 1)
- RPS19 (ribosomal protein S19)
- AKAP9 (A-kinase anchoring protein 9)
- S100P (S100 calcium binding protein P)
- S100A6 (S100 calcium binding protein A6)
- RB1CC1 (RB1 inducible coiled-coil 1)
- SCD (stearoyl-CoA desaturase)
- RPLP1 (ribosomal protein lateral stalk subunit P1)
- GPRC5A (G protein-coupled receptor class C group 5 member A)
- ZBTB20 (zinc finger and BTB domain containing 20)
- B2M (beta-2-microglobulin)
- EZR (ezrin)
- GSTP1 (glutathione S-transferase pi 1)
- S100A10 (S100 calcium binding protein A10)
- FDFT1 (farnesyl-diphosphate farnesyltransferase 1)
- NDRG1 (N-myc downstream regulated 1)
- TMEM45B (transmembrane protein 45B)
- KLHL24 (kelch like family member 24)
- KRT18 (keratin 18)
- FTL (ferritin light chain)
- IFI27 (interferon alpha inducible protein 27)
- INSIG1 (insulin induced gene 1)
- ITGB4 (integrin subunit beta 4)
- KRT19 (keratin 19)
- BCAS3 (BCAS3 microtubule associated cell migration factor)
- H1-0 (H1.0 linker histone)
- ACSL3 (acyl-CoA synthetase long chain family member 3)
- PRSS3 (serine protease 3)
- SLC25A36 (solute carrier family 25 member 36)
- RPLP2 (ribosomal protein lateral stalk subunit P2)
- PNRC1 (proline rich nuclear receptor coactivator 1)
- RPL23 (ribosomal protein L23)
- CLDN4 (claudin 4)
- MYL12B (myosin light chain 12B)
- PHIP (PHIP subunit of CUL4-Ring ligase complex)
- CEACAM5 (CEA cell adhesion molecule 5)
- SKAP2 (src kinase associated phosphoprotein 2)
- HSD17B12 (hydroxysteroid 17-beta dehydrogenase 12)
- ID1 (inhibitor of DNA binding 1)
- RPL28 (ribosomal protein L28)
- ELF3 (E74 like ETS transcription factor 3)
- PHF3 (PHD finger protein 3)
- YWHAB (tyrosine 3-monooxygenase/tryptophan 5-monooxygenase activation protein beta)
- CDK19 (cyclin dependent kinase 19)
- PPDPF (pancreatic progenitor cell differentiation and proliferation factor)
- ARHGAP12 (Rho GTPase activating protein 12)
- S100A11 (S100 calcium binding protein A11)
- JUP (junction plakoglobin)
- RNF43 (ring finger protein 43)
- RSF1 (remodeling and spacing factor 1)
- FOXP1 (forkhead box P1)
- IFITM3 (interferon induced transmembrane protein 3)
- ALDOC (aldolase, fructose-bisphosphate C)
- HLA-E (major histocompatibility complex, class I, E)
- AUH (AU RNA binding methylglutaconyl-CoA hydratase)
- RPS21 (ribosomal protein S21)
- TNRC6B (trinucleotide repeat containing adaptor 6B)
- LOC112694756 (uncharaterized LOC112694756)
- ZNF292 (zinc finger protein 292)
- IFITM1 (interferon induced transmembrane protein 1)
- SERINC1 (serine incorporator 1)
- HLA-C (major histocompatibility complex, class I, C)
- MYL12A (myosin light chain 12A)
- ZMYND8 (zinc finger MYND-type containing 8)
- XRN1 (5'-3' exoribonuclease 1)
- GPX2 (glutathione peroxidase 2)
- ACSS2 (acyl-CoA synthetase short chain family member 2)
- CEACAM6 (CEA cell adhesion molecule 6)
- OGA (O-GlcNAcase)
- COXFA4 (cytochrome c oxidase associated subunit FA4)
- SERINC3 (serine incorporator 3)
- ADD3 (adducin 3)
- S100A9 (S100 calcium binding protein A9)
- TRIM31 (tripartite motif containing 31)
- NEK7 (NIMA related kinase 7)
- TXNIP (thioredoxin interacting protein)
- TPT1 (tumor protein, translationally-controlled 1)
- NBR1 (NBR1 autophagy cargo receptor)
- EXPH5 (exophilin 5)
- RPS29 (ribosomal protein S29)
- EHBP1 (EH domain binding protein 1)
- KDM3A (lysine demethylase 3A)
- AHNAK (AHNAK nucleoprotein)
- RPL26 (ribosomal protein L26)
- ZBTB7A (zinc finger and BTB domain containing 7A)
- EPB41L1 (erythrocyte membrane protein band 4.1 like 1)
- ABCC3 (ATP binding cassette subfamily C member 3)
- ACACA (acetyl-CoA carboxylase alpha)
- FBXL20 (F-box and leucine rich repeat protein 20)
- MDK (midkine)
- LIMA1 (LIM domain and actin binding 1)
- AGR3 (anterior gradient 3, protein disulphide isomerase family member)
- GCC2 (GRIP and coiled-coil domain containing 2)
- ATXN1 (ataxin 1)
- STAG2 (STAG2 cohesin complex component)
